Organism: Homo sapiens
Source: KnockTF
Method: differential expression after knockdown or knockout of a transcription factor or cofactor; direction is not given

Most changed genes, in the source's order (500):
CPA4, BNIP3, ANKRD37, MAMDC2, ANXA2, VCAN, TMEM14A, HMMR, PHGDH, RRM2, CAPZA2, PGM2L1, JUN, DKK4, ANXA2P1, APIP, ZBTB20, ITPRIPL2, MAD2L1, ARID3A, RCN1, NT5E, STK40, CTDSPL, ROMO1,
TOP2A, FOXD1, TBC1D9, ADAM19, MTAP, PODXL2, MAPK3, SLC1A3, DUSP8, KLF11, TCF7L2, COL4A5, CAMK2N1, ALDH1A3, SIDT2, TBC1D8, RHOBTB3, YAP1, GOLT1B, TRNP1, SH3PXD2A, NR2F1, SNORA79, CDK6, CRABP2,
DENND5B, SCARNA18, CAMTA1, CPD, RNF167, RNF44, DECR1, WEE1, VPS4B, KLF6, TMEM9B, PANX2, ALDOC, C2CD2, BUB1B, HIGD1A, SEC22A, HS3ST1, MAP3K1, SIRT4, PLA2G4C, SHANK3, RB1, FLNC, PLCD3,
PLSCR4, PRPH, ZNF689, SNX17, DAAM1, TMEM237, TMEM109, EGR1, DCTPP1, PIP4K2A, ID2, COMTD1, SMARCD1, TNFAIP1, NCAPG, SMPDL3A, IRAK1, BIRC5, EVI5L, FEM1C, FUCA1, OSBPL10, CDC25C, MYO1D, SLC16A5,
CDCA3, AKR7A2, TGFBR2, GATAD2B, VTI1B, SNRPD1, TMEM184B, PHYH, STK39, OSBPL7, DACT1, KHDC1L, TMEM158, OIP5, TSHZ1, MIR221, CCN1, AGO2, IGSF3, ANKRD10, LOC644100, GPSM1, IRS1, NR2F2, ATXN7L3,
RHOB, MCUR1, CRIP1, INPP1, TRMT5, RHOD, YOD1, AGPAT4, KLHL8, CKS2, JARID2, LGALS3BP, UBE2O, SSH1, NABP1, TUBB3, APP, MELK, CCDC137, TGFBI, UCA1, PKIB, MLPH, NOS3, EPDR1,
TENT5A, BAP1, ATOX1, TENT4B, HMGN2, COL1A1, EIF4EBP2, GLCE, MFGE8, RMDN3, DOCK9, CORO6, MARCKS, NRP1, TRIB3, TNS3, SERPINB1, CPLX1, BAMBI, RAVER2, HOXB8, ANTXR2, PPP1R18, DUSP5, CUEDC1,
BNIP3L, CIC, COL17A1, ARL6IP6, WNT3A, HSDL1, LARGE2, FOSL1, KLHL28, MYLIP, CEMIP2, TMEM43, ZCCHC3, SRGAP1, ZNFX1, XKR8, CTSA, SKP2, RAB9A, EPAS1, ALG6, CHPF, SF3A2, IRAK2, PAPSS2,
RAB7A, NGLY1, IRX3, AKAP12, NCAPD2, GIPC1, EIF3D, ABHD6, ANLN, CCDC86, COL6A1, SPATA2, MNT, VTA1, RMI1, CBX1, COX17, PIMREG, STX7, RPS7, RALGDS, PM20D2, PLAGL2, KIAA1217, KIF2C,
STIL, WDR54, MYPOP, PGAM1, HOXA5, RELL1, BDNF, DDX19A, UBLCP1, UBE2T, RPUSD1, KBTBD2, CELSR3, CENATAC, KRTAP2-1, MRPS33, MFHAS1, BCAT2, KIAA1191, KHNYN, RHOU, GNL1, HSD17B6, TGIF2, FBXL16,
EEF1AKMT1, CDKN3, CBR4, FUCA2, CDCA2, MTHFD1L, ANKRD46, TNFRSF25, RPL4, GCSH, GBP2, ARHGAP19, CAPNS1, SCARNA16, EHD1, TMED4, CYRIB, BRWD1, CDT1, CBX7, SUSD6, KIAA0513, GAL3ST4, EBP, TCTN1,
SLC1A1, RPL37, MYOM2, QSOX1, AHNAK2, P4HA1, BIK, AMH, SPDL1, RBPMS2, BUB1, TMEM132A, MKNK2, PHACTR2, SINHCAF, RSPH3, PLXND1, HOXA6, RDM1, BRSK1, DNAAF10, TM2D2, ADAM11, HOXB5, MEF2C,
NUSAP1, NKIRAS1, DARS2, MOAP1, ZFAND3, CARM1, IRF7, MYBPH, SIAH2, CDC20, KATNAL1, HOXA10, IMPDH1, NDUFB5, EHBP1, ARG2, DLEU2, HDHD5, SNX30, L2HGDH, NUDT14, MAT2B, SORL1, ISL1, ANAPC13,
SORT1, COL13A1, TPP1, FGF9, CDCA7L, RNF216, QTRT1, PREPL, LRRC14, PGK1, ANXA1, TTYH3, MCFD2, ANGPTL4, ADCY9, GFOD1, ARL5B, CCDC50, TOMM20, SH3BP4, RPA3, CNN2, NHLRC3, PMEL, MAST1,
SLC44A1, ELAVL1, PLOD3, SAMD5, GUSB, ACVR2A, MIER2, BMPR1A, SRPRA, TRIML2, BCL2L1, RASA3, NFIA, TMEM45A, NETO2, ABTB3, VGF, ENC1, RAB31, RAB3B, PIF1, SCARNA20, VCF1, KCNH3, EHHADH,
TNRC6B, CDC50A, NDEL1, RNF4, DUSP4, KANSL3, MRPS22, APOBEC3H, CC2D1A, NAPB, CENPV, COL7A1, SETD1A, KLF5, LYRM2, WDR36, NSMCE1, SYT13, PAAF1, LAMC1, WDR82, SLC6A17, REXO1, SGO1, EXOC7,
TIMP2, STX3, ACTN4, ZCCHC7, MRPL24, CDKN2B, CTNNAL1, RGL1, MSLN, TSC22D2, SFXN1, PTPRU, EFR3A, NFIL3, SRM, PPP2R5B, FAM3C, FAM234B, SRD5A1, LOC729852, GPN3, RAD51AP1, FYCO1, PPT1, POLA1,
GALNT1, PKP4, TBC1D13, FTH1, PDSS2, PEX11B, PLEKHG3, AMDHD1, UBE2J1, LRRC8A, AP1S2, SLC2A12, MID1, CEP55, PIGP, NFIC, DGCR2, MMD, TYW3, STK38, SPC25, LGALS7, CTDSP1, OSBP2, PHLDA3,
NR1H2, CDC42EP3, FOXQ1, TCEA2, PTPRM, BBX, NEIL3, PHLDA2, ERCC5, SLC7A1, SKIC2, GBE1, DYRK4, GARIN5A, SNORD96A, FANCC, OSBPL3, ATP1B3, TDRD6, IDH1, PLEKHM1, MRPS6, CYB561D2, RUNX1, MAMLD1,
BTG2, CDA, MYEOV, CTSV, NARS2, CERCAM, SH3RF1, ATP2A2, MEIS2, RPL28, ANKRD1, IQGAP2, ZNF469, GPAT3, DLGAP5, RHBDD1, PLEKHH1, GDE1, SQLE, CD2AP, GDF15, LOC100129034, STARD10, CKAP2, PLEKHM2

Perturbed factor: TCF7L1 (DataSet_01_346)
